PWWP3A
Homo sapiens, CM4AI KOLF21J CRISPRi Gene Perturbation Atlas, Harmonizome

Up-regulated genes (216):
AADACL4 ABCA10 ABLIM1 ACADL ACKR5 ADCY4 ADGRG1 ADHFE1 AIPL1 ALG10B ALG11 ALPG AMBRA1 APOBEC1 APOC4 ARHGAP15 ASAH2 ATOH8 ATP4A AURKC BANF2 BEAN1 BEST3 BLTP2 BMP5
BPIFC BRINP3 BTNL2 C11orf87 C1orf141 C9orf43 C9orf57 CAMK2B CCDC17 CCDC27 CCL25 CCL5 CCNT2 CCPG1 CD2AP CD53 CD68 CDK2 CFDP1 CGB2 CHRNA1 CHST5 CIMIP2C CLCNKB CLEC12A
CMTM5 COMMD9 CPM CSF2RB CSF3R CSNK2A2IP CYP21A2 DAGLA DCAF8L2 DDX52 DENND1B DNAAF1 DPCD DUXB EDDM3A EDN1 EFCAB12 ENPP6 ERAS ERICH6B ETV5 FAM161B FAM180A FOXR1 FOXS1
FUT3 GATA1 GATA3 GJB4 GJB6 GJC2 GPR52 GSC2 H2BC3 HERC1 HHEX HPS5 HSD17B13 IL1R2 IRAK1 KIF1A KLF1 LCT LENG8 LOC124906010 LRRC3B LRRC70 LTBP2 MAD1L1 MAD2L1BP
MAGEA2 MAJIN MAP4K4 MBD1 MDFIC2 MEPE METTL6 MIA MILR1 MIOX MLC1 MOS MOV10L1 MS4A13 MS4A3 MTHFD1L MYH13 MYOM3 NANOGNB NIPAL3 NLRC3 NLRP11 NPAS4 NPR3 NTRK2
NXPE2 ODAD2 OLIG2 OR52E5 ORM2 OTC PAPOLB PCDHA7 PDILT PID1 PIGZ PIMREG PLB1 PLIN1 POLL POTEF PPP1R12B PRG3 PROZ PRPF6 PRR18 PRSS36 PSD2 PTCHD3 RAB23
RAB44 RAD51AP2 RASSF3 RDH11 RDH8 RNF224 RPRD1B RUFY4 RXRA S100B SBSN SCGB1A1 SCT SELENBP1 SERPINA10 SESN3 SFXN1 SH3TC1 SIDT1 SLC10A5 SLC1A1 SLC22A7 SLC25A34 SLC28A1 SMIM43
SNAI2 SPAM1 SPINK9 SPP2 ST18 TBC1D23 TBX10 TBX22 TEX28 TEX29 TFF2 TGM1 THEMIS TIMD4 TMEM217 TMEM238L TMEM255A TMEM50B TMIGD1 TPH1 TPPP2 TRAPPC8 TRIM15 TRPM1 TSPYL2
TSSK1B UGT1A10 UNC5B USP51 VENTX WFIKKN2 WNT16 YIPF7 ZBTB26 ZC2HC1B ZNF37A ZNF410 ZNF43 ZNF475 ZNF547 ZNF831
